Organism: Homo sapiens
Source: Harmonizome dataset CMAP Signatures of Differentially Expressed Genes for Small Molecules
Set type: small molecule perturbation
Association: gene-small molecule associations by differential expression of gene following small molecule perturbation
Measurement: gene expression by microarray

Increased expression (99):
ACP3, AKT3, ANKH, B9D1, BHMT2, BST2, CCDC28B, CCL13, CCL27, CDK6, CEP135, CLIP4, COL10A1, COL1A1, COL5A2, COQ8B, CPEB1, CPN2, CRAT, CXCL8, CXCR2, CYBB, DGCR8, DMPK, DOCK6,
DUOX2, E2F2, ENOX2, ERC2-IT1, FRMD8, GAB1, GABRD, GNAO1, GPR21, GREB1L, GSTM5, HDAC7, HEYL, HFE, HIPK3, HOXA9, IL33R, ING2, INPP4A, KANSL3, KCNH2, KIAA0087, KIT, KRT14, LAMB4,
LDLRAD4, LILRB2, LIMD1, LMNA, MAP4K2, MED25, MOB3B, MPZ, MRPL41, MTMR8, MTSS1, MYL10, NOP14-AS1, NR4A1, NRL, NTRK2, OCA2, OGA, OPRM1, OR7A10, PARP8, PBXIP1, PHLDB1, PKN2, PKNOX1,
POM121L2, PRY, RAB6A, RAP1GAP, RELN, RPS4Y1, S100A4, SERHL2, SLC10A1, SNX29, SPRY1, SPTBN5, SRCAP, SSX3, SYT5, TCEAL2, TCF12, TFEB, TNMD, TRAF3IP3, VGLL3, WSB1, XDH, ZSWIM1

Decreased expression (99):
- REEP4 (receptor accessory protein 4)
- CLIC2 (CLIC family member 2)
- TLR5 (toll like receptor 5)
- CRIP1 (cysteine rich protein 1)
- EDAR (ectodysplasin A receptor)
- ARHGEF1 (Rho guanine nucleotide exchange factor 1)
- RAB3IL1 (RAB3A interacting protein like 1)
- IFT70A (intraflagellar transport 70A)
- VIM (vimentin)
- MICAL1 (microtubule associated monooxygenase, calponin and LIM domain containing 1)
- SRD5A3 (steroid 5 alpha-reductase 3)
- ZNF551 (zinc finger protein 551)
- MRPL44 (mitochondrial ribosomal protein L44)
- HERC3 (HECT and RLD domain containing E3 ubiquitin protein ligase 3)
- TIGD6 (tigger transposable element derived 6)
- DMTN (dematin actin binding protein)
- GID4 (GID complex subunit 4 homolog)
- TMEM38B (transmembrane protein 38B)
- LGALS4 (galectin 4)
- PLCB3 (phospholipase C beta 3)
- PCDHA6 (protocadherin alpha 6)
- SKI (SKI proto-oncogene)
- MEFV (MEFV innate immunity regulator, pyrin)
- CLSTN2 (calsyntenin 2)
- STK16 (serine/threonine kinase 16)
- SIRT6 (sirtuin 6)
- GAMT (guanidinoacetate N-methyltransferase)
- ZNF442 (zinc finger protein 442)
- ZNF248 (zinc finger protein 248)
- TESK1 (testis associated actin remodelling kinase 1)
- KCNMB3 (potassium calcium-activated channel subfamily M regulatory beta subunit 3)
- ZNF227 (zinc finger protein 227)
- TBX19 (T-box transcription factor 19)
- KIF13A (kinesin family member 13A)
- TRPC5 (transient receptor potential cation channel subfamily C member 5)
- NEK11 (NIMA related kinase 11)
- FKRP (fukutin related protein)
- ZNF787 (zinc finger protein 787)
- EGFL7 (EGF like domain multiple 7)
- C2orf68 (chromosome 2 open reading frame 68)
- SEC14L2 (SEC14 like lipid binding 2)
- RAB33B (RAB33B, member RAS oncogene family)
- HSPA1L (heat shock protein family A (Hsp70) member 1 like)
- QSER1 (glutamine and serine rich 1)
- STIM1 (stromal interaction molecule 1)
- STON1 (stonin 1)
- BFSP1 (beaded filament structural protein 1)
- ZNF34 (zinc finger protein 34)
- MAN2C1 (mannosidase alpha class 2C member 1)
- SUN2 (Sad1 and UNC84 domain containing 2)
- RAI2 (retinoic acid induced 2)
- PER3 (period circadian regulator 3)
- TRIM36 (tripartite motif containing 36)
- INPP5J (inositol polyphosphate-5-phosphatase J)
- PIGL (phosphatidylinositol glycan anchor biosynthesis class L)
- IRF2BP1 (interferon regulatory factor 2 binding protein 1)
- PDE6C (phosphodiesterase 6C)
- DEAF1 (DEAF1 transcription factor)
- HSD17B14 (hydroxysteroid 17-beta dehydrogenase 14)
- NACA2 (nascent polypeptide associated complex subunit alpha 2)
- TENT5C (terminal nucleotidyltransferase 5C)
- ABL2 (ABL proto-oncogene 2, non-receptor tyrosine kinase)
- WHRN (whirlin)
- HERC6 (HECT and RLD domain containing E3 ubiquitin protein ligase family member 6)
- LARP6 (La ribonucleoprotein 6, translational regulator)
- GBP2 (guanylate binding protein 2)
- SCG2 (secretogranin II)
- IFI35 (interferon induced protein 35)
- AMT (aminomethyltransferase)
- TMEM53 (transmembrane protein 53)
- CCRL2 (C-C motif chemokine receptor like 2)
- ZNF324 (zinc finger protein 324)
- SNHG3 (small nucleolar RNA host gene 3)
- LY6G6C (lymphocyte antigen 6 family member G6C)
- CYP2R1 (cytochrome P450 family 2 subfamily R member 1)
- SDC3 (syndecan 3)
- ELP6 (elongator acetyltransferase complex subunit 6)
- RHBDD3 (rhomboid domain containing 3)
- CLDN1 (claudin 1)
- VEGFB (vascular endothelial growth factor B)
- MFGE8 (milk fat globule EGF and factor V/VIII domain containing)
- DNAL4 (dynein axonemal light chain 4)
- PRODH (proline dehydrogenase 1)
- MSI1 (musashi RNA binding protein 1)
- RFPL3 (ret finger protein like 3)
- TNFRSF11A (TNF receptor superfamily member 11a)
- ASPSCR1 (ASPSCR1 tether for SLC2A4, UBX domain containing)
- MMRN2 (multimerin 2)
- RFNG (RFNG O-fucosylpeptide 3-beta-N-acetylglucosaminyltransferase)
- P3H4 (prolyl 3-hydroxylase family member 4 (inactive))
- ACTR8 (actin related protein 8)
- CAMK1 (calcium/calmodulin dependent protein kinase I)
- OTUB2 (OTU deubiquitinase, ubiquitin aldehyde binding 2)
- SAYSD1 (SAYSVFN motif domain containing 1)
- C1orf105 (chromosome 1 open reading frame 105)
- SLC2A11 (solute carrier family 2 member 11)
- NOD1 (nucleotide binding oligomerization domain containing 1)
- SERPINI1 (serpin family I member 1)
- CEMIP (cell migration inducing hyaluronidase 1)

Set: lomefloxacin-4745
